AMIGO2
Homo sapiens, Harmonizome dataset CM4AI KOLF21J CRISPRi Gene Perturbation Atlas

adhesion molecule with Ig-like domain 2.  (NCBI Entrez Gene Database, 347902)

Set type: gene perturbation
Association: gene-gene perturbation associations by differential expression of gene A following perturbation of gene B
Measurement: gene expression by RNA-seq

Increased expression (238):
VWA7 FSCN1 GPR12 KLHL1 CDCP2 AWAT1 LYL1 MYH13 CPB2 DUSP10 ZNF99 C4orf17 RNASE9 TAS2R10 CCDC27 IL5 IL2RA LRRD1 NPPA DRD2 TLR7 DUXB GSTM5 PDZD9 OR10A5
SIRPB1 SLC26A4 GNLY NANOS3 FABP1 CD163 RAX SLC35G6 PGBDF ABHD16B NCF4 SKOR2 CCL5 DAPP1 TDRD9 KHDC3L OR52B6 UMODL1 TGM5 KIF2B TMCO5A ATOH1 LGALS2 CACNG1 PTGER1
GUCY2D PLEKHJ1 PAX2 PAX6 APOA2 FOLR3 GRIA2 ASPA SLC5A10 BSX MYO1G GIP SPATA31G1 KRT81 IFIT1B TTR NOB1 GPR132 VCX3A SAA2 C7orf57 TACR2 EXOC3L4 SOHLH1 RAX2
PNMA6F CPNE8-AS1 LOC124903372 DEFB131A PMIS2 PHF24 EIF2S3B PTH1R ST6GALNAC1 GPX6 PRR18 PGC SLC22A11 SLC22A16 SYCP2 P2RY6 P2RY2 PDILT PIGZ SIX2 SLC6A7 SLC6A2 USH1G GRXCR1 LOC124906892
TLR8 TLR4 ULBP1 ANXA13 ANXA10 GHSR PCDHB11 DMP1 OR5H2 ZSCAN5B GRP SMYD1 VNN2 ADAMDEC1 SMIM21 LCN9 IL21R PRM1 HMGCS2 CYP4F22 CD52 HHATL C2orf66 RGS13 CHRFAM7A
OR3A1 SMIM22 PMP2 NACA2 ENDOU CCDC154 LRRC46 HAMP APOC4 PCDHGA3 TAGAP LHX5 QRFP GSC2 NKX6-2 IGIP PPP1R27 DKK1 CXorf58 NT5C1A ZC3H12D CRYBA1 NUPR1 COX7B2 ISL2
CYP26B1 ITGA8 FAM135B CHRNA1 CHRNA6 UTS2R OR52N1 NLRP4 SPACA1 GPBAR1 SULT1C3 NLRP9 HEPACAM ANXA2R WFDC11 PITX2 SMCO3 MMP10 OXER1 HHIPL2 BARHL2 HSPB9 CARNS1 HMX3 GH1
C9orf57 TRIM29 EFCC1 EBLN2 IRF3 ZNF486 LRRC3 DYDC1 SCG2 ST7 DGUOK CLTB GLE1 UBE2L3 NOL6 LACC1 RNF34 VPS13C THEM6 IPO4 PRKAR1A CAPS DGCR6 TM6SF1 SPG7
SAP30L PGRMC2 SWSAP1 EXOC5 UBIAD1 TMEM86A NOG SPIRE1 ISLR2 COX15 ZBTB6 SLX9 IQUB MRPL30 ARFGAP1 CST1 SLC30A3 BEND3 UBC TMEM138 HROB RINT1 CUZD1 TMPRSS11A MSANTD1
RFTN1 FAM114A1 CYP7B1 SDCBP CC2D2B EFNA1 MRPS2 FMNL3 ARMCX5 RHBDD3 NME8 FSTL4 CCDC121

Decreased expression (97):
ALAS2, C11orf52, LAMP3, RASSF10, RRAD, JSRP1, BTNL2, TNFAIP6, PTGFR, RAD9B, FBXW4, DNAH9, AMER3, SLC26A1, TPPP2, GJA3, TUBA3D, SLC17A8, SELPLG, LRRC25, SAMD15, ZNF831, ZNF503, KLK11, PLVAP,
RMDN1, ATXN2L, HECTD3, RNF212, STAU1, OPN1SW, RCC1, CYRIA, EFCAB5, CASTOR1, DUSP6, AKAP13, DTX3, C2orf80, HSPA5, PON2, REPS1, QTRT1, KTN1, C19orf44, CNIH2, SERPINI2, ATAD2, NXPE1, TICAM1,
SLC34A2, MAPDA, HSPB2, GRIN3A, LOC105378220, NOTO, HIGD1B, ANPEP, SMIM17, ICAM5, RGS9, TUBB2B, CDK14, STX5, KPNA3, PMS1, LRFN1, MPV17, NDUFS1, BTBD7, ARCN1, H2BC11, NUDT8, PCED1B, PLEKHA6,
ZNF280C, WDR43, OCIAD2, SLC35F3, KCNIP2, MMP3, KMT2A, WDR89, CD48, MFAP4, VWA5B1, MVB12B, PPP1R15A, TEAD3, XPNPEP3, C1QTNF3, ICE1, APAF1, H2AC11, SYNDIG1L, MTCP1, NEK4
